Organism: Homo sapiens
Source: Harmonizome dataset Carcinogenome Chemical Perturbation Carcinogenicity Signatures
Set type: small molecule perturbation
Association: gene-small molecule perturbation associations by differential expression of gene following small molecule perturbation
Measurement: gene expression by L1000 assay

Increased expression (23):
- PPARG (peroxisome proliferator activated receptor gamma)
- PPOX (protoporphyrinogen oxidase)
- SIRT3 (sirtuin 3)
- AGR2 (anterior gradient 2, protein disulphide isomerase family member)
- RIC8A (RIC8 guanine nucleotide exchange factor A)
- AGL (amylo-alpha-1,6-glucosidase and 4-alpha-glucanotransferase)
- HBA1 (hemoglobin subunit alpha 1)
- DEAF1 (DEAF1 transcription factor)
- ST3GAL5 (ST3 beta-galactoside alpha-2,3-sialyltransferase 5)
- LOC124907090 (ankyrin repeat domain-containing protein SOWAHC-like)
- SNAP25 (synaptosome associated protein 25)
- GDI2 (GDP dissociation inhibitor 2)
- KCNJ16 (potassium inwardly rectifying channel subfamily J member 16)
- TMEM135 (transmembrane protein 135)
- FKBP14 (FKBP prolyl isomerase 14)
- RAB21 (RAB21, member RAS oncogene family)
- GNB5 (G protein subunit beta 5)
- NUP107 (nucleoporin 107)
- HBB (hemoglobin subunit beta)
- NDUFS2 (NADH:ubiquinone oxidoreductase core subunit S2)
- MYLK (myosin light chain kinase)
- DCUN1D4 (defective in cullin neddylation 1 domain containing 4)
- TMEM41B (transmembrane protein 41B)

Decreased expression (21):
- CCNB2 (cyclin B2)
- S100A8 (S100 calcium binding protein A8)
- POLR2I (RNA polymerase II subunit I)
- MTERF3 (mitochondrial transcription termination factor 3)
- HAT1 (histone acetyltransferase 1)
- RNF111 (ring finger protein 111)
- BASP1 (brain abundant membrane attached signal protein 1)
- MRPS2 (mitochondrial ribosomal protein S2)
- TES (testin LIM domain protein)
- TBCB (tubulin folding cofactor B)
- SLC5A6 (solute carrier family 5 member 6)
- KCNJ12 (potassium inwardly rectifying channel subfamily J member 12)
- ANKRD27 (ankyrin repeat domain 27)
- REXO4 (RNA exonuclease 4)
- KIF14 (kinesin family member 14)
- TNFSF14 (TNF superfamily member 14)
- PYY (peptide YY)
- DDX24 (DEAD-box helicase 24)
- S100A9 (S100 calcium binding protein A9)
- ACOT8 (acyl-CoA thioesterase 8)
- PRR5L (proline rich 5 like)

Gene list: CRCGN016_MCF10A.WT.HP_24H:D06
nTZDpa 5.56 um perturbation at 24 h in MCF10A.WT.HP (Carcinogenome)
